Organism: Homo sapiens
Source: Harmonizome dataset CMAP Signatures of Differentially Expressed Genes for Small Molecules
Set type: small molecule perturbation
Association: gene-small molecule associations by differential expression of gene following small molecule perturbation
Measurement: gene expression by microarray

Increased expression (99):
GK3 ZNF76 DNAJB9 CNOT4 RSPH14 SNTB1 CCNO PPARD ASNS EFNA3 TRIM3 JUND LIPG SH3TC1 OAS2 IQCK CABP2 CDC14A CSPG4 CTNND2 ALDOB REPS1 CTNS ADGB MX1
PRKN AARS1 RARG CASP10 SAMD4A SOS2 HSP90B1 TRIB3 ZNF589 MFAP3L INSIG1 ICOS RUNX1 MSX2 MDM4 DUSP5 PDE3B NUPR1 QKI HERPUD1 RGS4 LIG3 ATP1A3 ADAP1 PRDM10
CXCR4 HIPK3 CACNA2D1 IFIT3 FAM234B UPK3B TSPOAP1 PRKCE DDIT3 STK3 PIP5K1A KLF4 GAN PAK4 RYR1 GFPT1 EXO5 SYT1 ZNF500 DENND3 TGFB2 ZNF518A WIPI1 CXXC4 DCLK2
PVR MMP13 ESR2 RNASE4 PPP1R15A SLC7A11 PATZ1 DNAJB12 ATP8A1 SRRT OAS1 PADI1 CTH TMPRSS2 RAB6A LY6G6C GLI2 SPTB ZBTB20 TLX2 CMKLR2 KDM7A SCARB2 CSF1

Decreased expression (98):
LSM14B, ENDOG, H2AC17, TMEM8B, NPM3, PACSIN3, LINC00115, MRPL41, CEMIP, ELSPBP1, FAM53B, TMEM132A, TAF15, MRPL52, E2F8, CDH7, CLDN8, AXIN1, TMEM121, FBXW7, ATAD5, ARL14, IER3IP1, H2AC18, PLA2G7,
H3C11, KIRREL1, ORC1, ZNF770, BMP15, KRT75, CCL27, KHDRBS2, ZNF492, NABP1, HOXA7, RHOBTB1, FKBP10, ARMCX4, PLEKHA6, CYB5R2, TMCC2, DCLRE1B, BGLAP, DDN, KCNN1, PALMD, CBX8, PLA2G15, RGS19,
MRM1, LYPD3, KRT9, CD79A, BTC, DENND5B, GSTA3, IQSEC2, CLUHP3, MUC3A, PLAG1, TM6SF1, FLJ21369, ZNF813, ZNF239, PRR15L, PDE8B, NDE1, SUPT5H, NAALAD2, MMP9, ETNK2, RNPEPL1, ZNF408, HIVEP3,
AEN, LOC257152, GALK1, SLC2A8, FKBP1B, ANOS1, HSD17B8, C14orf93, ABCG2, AP1G2, GPNMB, CASP5, ATAT1, ID3, ABCA3, RAI2, SCN10A, ARMCX2, TGFBRAP1, ZNF230, NRTN, BTF3P12, GRIP2

Gene set: desipramine-6693
